Organism: Mus musculus
Source: BioGRID ORCS
Library: Brie (mouse) (CRISPRn, knockout, Cas9)
Format: Pool, positive and negative selection
Genes scored: 19674
Analysis: MaGeCK
Hit criterion: Score.2 (p-Value) < 0.05 OR Score.4 (p-Value) < 0.05
Study: Ruan Y (2023), PMID 37059858

Hits (4342):
Hsd17b10 Hmbs Oxsr1 Pkmyt1 Pnpt1 Vrk1 Eefsec H2ac8 Ndor1 H2ac22 Rabggta Coa7 Prpf19 Fdps Nsf Rad9a Rexo2 Atp5f1a Vps29 Mettl14 Ctu1 Mtg2 Nubp2 Ppp2r1a Zpr1
Cpsf3 Elp5 Cars2 Ndufaf7 Dohh Slc25a37 Glrx5 Mrpl15 Mrpl52 Uba1 Wdr82 Gpn2 Nubpl Prmt5 Ciao2b Sepsecs Selenoi Tbca Golt1b Hscb Ppp2ca Cltc Fen1 Sco2 Vhl
Ipo13 Gtf3c1 Cop1 Ndufa8 Dph5 Ptpa Bccip Chmp6 Thoc3 Kat8 Dr1 Ppil2 Nrbp1 Ddx55 Txn1 Wdr73 Skic2 Mios Cmtr1 Atp6v1a Cluh Mrpl36 Mcm4 Snrnp35 Fancl
Tfb1m Cenpm Tufm Elp1 Ndufa3 Exoc7 Atp6v1b2 L3mbtl2 Riok1 Elp3 Slc25a26 Tyms Rtn4ip1 Pdrg1 Pak1ip1 Eif2s3x Ddx49 Banf1 Sbds Mrpl17 Eif6 Chchd5 Isca2 Rtel1 Rabggtb
Hnrnpu Timm17a Xrcc3 Tmem11 Timm10 Isca1 Smc6 Pgrmc2 Urod Atp1a1 H2ac23 Timm50 Dut Nars2 Smim26 Elp6 Dpagt1 Mak16 Twnk Smc5 Paics Txnrd2 Sars2 Scap G6pdx
Brap Prmt1 Pabpn1 Ddx5 Alg13 Clpp Pou5f1 Cdc37 Rtcb Ptp4a2 Mecr Rbbp4 Dars1 Pet117 Dcaf7 Lamtor4 Nup43 Nr0b1 Stk11 Hars1 Mocs3 Cops3 Telo2 Polrmt Dnajc2
Mettl17 Letm1 Nsmce3 Smc2 Skp1 Ykt6 Eif1ad Lsm8 Slc25a28 Grwd1 Pyroxd1 Atad3a Ipo7 Max Nelfb Tefm Hspa4 Crcp Med26 Iars1 Cdipt Rplp0 Tfrc Ss18l2 Fam98b
Trappc5 Dph6 Mre11a Med20 Cpsf1 Rad50 Psmd14 Mrpl55 Pars2 Erh Ppox Haus4 Uxt Nsun3 Dph2 Pitpnb Ncbp1 Pgs1 Nubp1 Hdac1 Itpa Mrpl53 Lrpprc Vdac1 Rnpc3
Atpaf2 Cpsf2 Nars1 Sf3b4 Racgap1 Dhx33 Ndufs2 Mrps16 Nedd8 Med12 Trmt61a Dbr1 Yars1 Ppa2 Smarcc1 Triap1 Srp72 Atp6v0c Mcat Fanca Smarce1 Clasrp Cenpa Mtg1 Cct7
Eif3f Rfc2 Spout1 Orc5 Aars2 Clp1 Gemin6 Polr3b Dph3 Qrsl1 Iscu Glrx3 Ascc3 Hspa14 Rnf40 Ndufa2 Rev1 Ctcf Dcaf13 Tomm22 Vps25 Gtf2b Ddx3x Nfs1 Vps72
Coq6 Zfp281 Ruvbl2 Ppp2r3c Esf1 Actr3 Gins2 Cenpn Aar2 Tmem258 Hspa9 Igbp1 Mms22l Trmu Marchf5 Fdxr Alg1 Tars1 Ndufaf6 Umps Zw10 Snrnp40 Snrpc Mrpl43 Ciao1
Gtpbp3 Arf1 Tsfm Mars2 Mrpl12 Trub2 Opa1 Dlst Ppp4c Pfdn5 Orc6 Il6st Uqcrc1 Cmip Rbx1 Naa15 Mcm2 Ube2m Hdac3 Tubb5 Cct2 Traip Ppp6c Mfn2 Dhx29
Mrpl27 Eaf1 Dimt1 Adat3 Pdss1 Trappc1 Pold2 Ssbp1 Mat2a Rad51d Kdm8 Lars1 Gfm1 Tcp1 Mtx2 Aasdhppt U2af1 Mbtps1 Dnajc8 Actb Rad51 Naca Lig3 Apex1 Psmb6
Hjurp Birc5 Ten1 Sf1 Setd5 Rsl24d1 Pcid2 Med7 Gtf2a1 Rack1 Mrps21 Sox2 Eif3k Sde2 Krtap6-5 Dnajc11 Rcc1 Ell Fars2 Kdsr Dap3 Micos10 Mrpl44 Ints3 Mcm7
Tnpo3 Sap130 Pelo Polr3f Eif3d Ptar1 Qars1 Ddx10 Pabpc1 Napa Nup85 Mrto4 Med10 Gpi1 Sdha H3c14 Mfn1 Slc25a51 Sf3a2 Actr2 Ncbp2 Prpf38a H4c8 Eif2b1 Gmppb
Snf8 Tbcd Ercc4 Bop1 Tardbp Ssu72 Arpc4 Kif2c Tpt1 Eif3a Coq5 Pola2 Kidins220 Snapc1 H3c7 Lias Tamm41 Elob Ncoa3 Pcna Cdk7 Gosr2 Rars2 Thap11 Pop4
Spop Aldoa Psmg3 Rfc5 Jmjd6 Lztr1 Arpc2 Top2a Cwc22 Wdr12 Srsf1 Dhfr Anapc1 Wdr70 Lsm11 Ppih Tmem126b Mrpl39 Ilf2 Lsm2 Atl2 Pdcd11 Dbf4 Eef2 Dnaaf5
Nol10 Zbtb8os Nxt1 Abce1 Ddx42 Rnaseh2a Anapc11 Armc7 Sin3a Mms19 Dhdds Mto1 Acad9 Acsl4 Gatb Gfm2 Ndufc1 Tada1 Ercc2 Lsm7 Tmem70 Mrps2 Gmps Prpf38b Rbm22
Ndufb9 Hnrnpk Exosc10 Parp1 Dctn5 Ube2n Atr Utp15 Ddx54 Arih1 Dnajc15 Pih1d1 Vars2 Rictor Chek1 Rae1 Ciao3 Bub3 Mdm4 Pole3 Nle1 Pgam1 Utp4 Nup88 Mrps27
Upf1 Cops4 Pgk1 Mdn1 Xrcc6 Tbcc Emg1 Txnl4b Rpl10 Rfwd3 Mrps18b Wdr18 Rpl12 Pitrm1 Hmgcs1 Tubg1 Rpl36a Gtf2e2 Ddx28 Dynlrb1 Prdm10 Pwp1 Dnaja3 Uba2 Ppp6r3
Snrnp25 Cog4 Cox15 Psma1 Ran Mrpl9 Eef1a1 Sec61a1 Psmd2 Dis3 Fip1l1 Smc3 Ddx47 Pigu Polr2a Rif1 Cox7b Exosc3 Cox10 Polr2j Ufd1 Pdcl3 Ndufs3 Cds2 Setdb1
Psma6 Ppp1r2 Yeats4 Supt16 Trmt112 Smarca4 Mrpl2 Mrpl14 Ints8 Dnm1l Dolk Ubtf Eral1 Arfrp1 Lig4 Stip1 Ints14 Dhps Srp19 Phax Bap1 Elp2 Fau Ccdc137 Psma5
Cxxc1 Eif5 Dkc1 Snrpa1 Iba57 Rrm1 Fxn Pmpcb Mrpl57 Ndufs7 Coa5 Eif3c Rpusd4 Lsm12 Cnot3 Mrps25 Brf2 Aars1 Ndufa1 Tiprl Ppa1 Vps11 Polr3h Polr3k Btf3
Rprd1b Uros Abcb7 Ddx18 Srsf3 Slc25a19 Yju2 Cnot10 Polr1d Incenp Prpf6 Gpn1 Timmdc1 Nacc1 Rpl5 Ppie Tut1 Polr3a Polr2i Sfswap Timm44 Thoc6 Orc3 Rrs1 Ddb1
Stoml2 Mtrfr Wdr77 Alyref Rnaseh2b Nop14 Zcchc9 Txnl4a Wdr1 Wdr36 Slc30a9 Fastkd1 Magoh Lsm10 Arcn1 Rps4x Urb1 Dync1i2 Pi4kb Pfdn6 Wdr3 Pam16 Eif2b2 Rbpms Rfc4
Dna2 Eif3i Alg11 Rrp7a Snapc5 Cct3 Atp6v1g1 Gtf2f1 Trit1 Hnrnpf Pigk Emc1 Cul3 Nelfcd Kat5 Tasor Ndufa6 Gnb1l Snupn Senp6 Smarcad1 Lrr1 Slc35b1 Psmc5 Abhd11
Srrd Cfap298 Sf3a3 Kntc1 Ogdh Oxsm Rplp2 Rpl8 Coq2 Atp5pd Ndufs8 Wdr75 Txn2 Gfer Faap100 Ndufs1 Ppan Cct4 Krr1 Cox18 Urm1 Ilf3 Rpl14 Nadk2 Nifk
Zfc3h1 Trmt5 Huwe1 Psmc1 Lamtor3 Nanog Fam50a Pfn1 Cdc16 Gtf2e1 Smg1 Atp5f1b Ftsj3 Ddx23 Lamtor1 Kars1 Cd2bp2 Mrpl11 Rps2 Adipor1 Eif2b3 Gnl2 Srcap Sdad1 Taf13
Gtf3c4 Kif18a Ttc1 Thoc1 Tfcp2l1 Dctn6 Zc3h10 Pdcd2l Cdc73 Stat3 Yae1d1 Nudt21 Keap1 Coq8b Psmd4 Srsf5 Snrpe Mtfmt Nr2c2ap Polg Cherp Trim71 Prim1 Mnat1 Atp5f1c
Heatr3 Ssb Anapc2 Smn1 Vars1 Ramacl Exosc2 Lig1 Rpf2 Rnf8 Kif20b Rcc1l Phf5a Noc3l Ska2 Ndufaf8 Rpl29 Kri1 Pus7 Zfp991 Mrpl49 Tbp Exoc1 Phb1 Dnmt1
Gabpb1 Eif3h Cox6c Impdh2 Dtymk Sem1 Pum3 Kctd10 Rad1 Nfu1 Uba52 Nudcd3 Rpp38 Csnk2b Znhit2 Efl1 Hspe1 2310061I04Rik Psmd3 Ints11 Hinfp Spc24 Rps24 Rps16 Mrpl37
Ncapg2 Eef1g Ahcy Pole Ccdc86 Gnb1 Vbp1 Ndufa11 Rfc3 Rpl37a Ppp1r8 H2ac11 Ints4 Uqcc2 Rplp1 Ccnq Tubgcp5 Mybbp1a Srsf7 Nrf1 Mrps33 Stard7 Nop58 Psmb1 Trim28
H2bc15 Haus7 Nup42 Taf8 Mrpl33 Rps27 Sp140l1 E2f4 Eras Trappc4 Snrpd2 Ect2 Ndufb8 Hnrnpl Srp9 Psmc6 Ddx59 Cdc5l Ldha H4c18 Nat10 Gtf2h2 Taf1c Psmg4 Scai
Ahctf1 Det1 Sinhcaf Psmd6 Ppil4 Fignl1 Eif2b4 Ctr9 Timm29 Slc35a2 Ctdp1 Rrp12 Csnk1a1 Phb2 Mrpl3 Mphosph6 Grpel1 Pole4 Cox17 Ptbp1 Rpl28 Gtf2h3 Tinf2 Mis12 Ddx11
Ndufaf4 Atp6v0b Grb2 Polr1c Meaf6 Uba3 Paf1 Sf3b3 Mapre1 Cox6b1 Atp2a2 Mga Kif11 Prepl Med21 Eif3l Cct5 Supv3l1 Bclaf1 Gemin5 Polr1b Mrps34 Faf2 Ecd Brd4
Birc6 Vps16 1700001F09Rik Emc3 Gtpbp4 Lipt1 Rpp30 Psmc4 Nom1 Wac Dcaf1 Sacm1l Cul4b Rab7 Rpl30 Alg2 Pex12 Abt1 Lsg1 Kmt2b Malsu1 Vmn2r29 Kansl3 Mipep Kif23
Ptcd1 Mastl Eif4g2 Gmeb2 Rpp21 Ankle2 Vmn2r44 Eny2 Chchd4 Nutf2 Mrps5 Rragc Rpap1 Myc Imp3 Gtf3c3 Rarg Psma3 Fig4 Mtif2 Ndufab1 Rgp1 Timeless Rpa1 Usp37
Snrpg Fh1 U2af2 Med30 Smu1 Rbbp6 Zfp600 Gtf2h1 Tfip11 Ndufa13 Sdhb Chaf1b Mybl2 Dclre1b Dhodh Srd5a3 Zfp574 Rnaseh2c Rpl19 Dhx36 Rft1 Chtf18 Mrpl10 Clns1a Chd8
Aifm1 Cdc23 Get1 Romo1 Jak1 Ube2g2 Mrpl41 Agps Aurkaip1 Msmo1 Mrps18a Mcm9 H2bc22 Cenpo Sec16a Eif2b5 Ddx41 Nol6 Hus1 Gars1 Eif2s1 Zfp335 Cfap20 H3c8 Atp5mf
Mtch2 Pmpca Suds3 Usp10 Imp4 Srebf2 Pex10 Lsm6 Yju2b Med18 Pold1 Tpi1 Zbed4 Metap2 Brpf1 Cenpw E4f1 Ptpn23 Pkm Crnkl1 Prpf8 Mtpap Polr3c Gm3500 Thap12
Psmg1 Ddx21 Farsa Capzb Cog1 Spns1 Tra2b Krtap5-3 Ndufb7 Prpf40a Ncaph2 Cdt1 Ube4b Ndufb10 Exosc5 Iars2 Rpl6 Trrap Mfap1b Mrpl28 Rpl7a Supt5 Rpl18 Rps10 Zic3
Rex2 Vps33a Rpl11 Utp18 Rps9 Rps11 Haus3 Ngdn Cog7 Sumo2 Sarnp Tuba1a Eif4e2 Mrpl54 Pik3c3 H2az1 Fkbpl Wdr5 Ipo4 Smc4 Ankrd49 4930555G01Rik Rtf1 Nup205 Snap23
Rpl7l1 Rps26 Gtf3c6 Ercc3 Ap2s1 Mprip L1td1 H4c17 Cdk1 Psmb4 Tgif1 Numa1 Cwf19l1 Prpf3 Vcp Timm9 Wdr43 Guk1 Bms1 Pwp2 Dars2 Psmb7 Usp16 Urb2 Stn1
Ttf2 Zfp1009 Nmd3 Rpl24 Ndufb6 Scfd1 Ttc14 Mrpl4 Gemin4 Mlst8 Srp68 Rrm2 Vmn1r128 Gm14434 Tuba1c Tex10 Nsmce1 Prelid1 Dhrs7b Cdin1 Rps3 Spcs2 Rpl21 Ranbp1 Prdm14
Eif1ad7 Mrpl48 Nup50 Etf1 Med14 Exosc8 Coq4 Amd2 Rptor Ddx46 Bora Pgd Pik3r2 Trappc8 Cox5b Vps13d Tipin H2ac4 Uhrf1 Mtrex Tpx2 Naa20 Rps18 Nudc Mrpl18
Chmp3 Gnl3l Exosc7 Topbp1 Sae1 Dhx37 Mrpl16 Pdcd2 Kpnb1 Timm23 Ep300 Gm10408 Nufip1 Ankrd11 Prkar1a Rpp14 Med24 Rraga Zmiz2 Ptcd2 Ola1 Atp5me Eftud2 Rangap1 Zeb1
Mgat1 Cycs Dido1 Actl6a Plk1 Bloc1s1 Zbtb11 Rps5 Xpr1 Ints5 Kpna2 H3c4 Tfb2m Nsun4 Tubgcp4 Chtf8 Snapc4 Zfp808 Usp36 Rpl27a Nelfa Cmpk1 Msto1 Rpap2 Cnot8
Strip1 Sap30bp Nup93 Mrps15 Nup107 Rpsa Cdca3 Xpo1 Rps8 Copa Morf4l2 Ube2k Commd3 Nkapd1 Naa35 Tuba1b Ppm1d Pds5b Mrps28 Atp6v1e1 Dhx35 Rpl32 Tonsl H2ac19 Nf2
Atp5po Polr2l Daxx Nol12 H3c13 Dhx8 H4c2 Lars2 Uqcrb Btbd35f18 Atp6v0d1 Drosha Eif4a1 Snapc2 Nf1 Snrpd1 Acsf3 Prelid3b Cdk9 Ube2c Ecsit H3c10 Rps13 Kdm2a Mrm3
Jarid2 Arl8b Kif18b Foxred1 Sco1 Utp23 Atxn10 Ddx20 Ptp4a1 Mphosph8 Ndufv2 Ep400 Nhp2 Ndrg3 Sp140l2 Dhx15 Mrps6 Bzw1 Rps6 Nop16 Mrpl38 Med23 Ddi2 Champ1 Mis18bp1
Setd2 Ints6 Poldip2 Elof1 Ercc6l Rnf20 Dmap1 Dscc1 Mettl16 Nosip Gtf2a2 Rpl39 Bptf Fnta Rpl13 Sec13 Cops6 Preb Rpl10a Haus5 LTO1 Ints9 Uqcrfs1 Hspd1 Tomm7
Slc7a6os Mfap1a Gnpat Nup214 Dctn2 Dynlt1f Uqcr10 Ndufaf5 Ints13 Rad51c Polr2h Sf3b5 Med4 Abcf2 Snrnp200 Krtap6-3 Ndufa5 Cand1 Pbrm1 Eif3e Atp5pf Prpf18 Ddx56 Atm Mrrf
Uqcc1 Rrp36 Nup160 Rbm25 Hemk2 Taf5 Zfp296 Eif1ad8 Psmd1 H4c1 Zfp980 Usp7 Snrpd3 Rps21 Rps25 Pogz Gm5891 Swsap1 Hmgb2 Toe1 Aurka Med22 Polg2 Pex3 Abcb10
Hk2 Tmem41b Parn Gps1 Ppme1 Vps18 Knl1 Ckap5 Noc4l Rps12 Afg2a Ttf1 Fdx2 Dnaja2 Gm10406 Ccna2 Gpaa1 Rps17 Snrnp70 Glmn Cpsf4 Ulk3 Wdr81 Vmn2r47 Psmd8
Ndufa10 Pfkp Gm2897 Dhx30 Krtap6-7 Recql4 Gm14308 Psmb3 Gart Sap18 Pop5 Foxk1 Nsl1 Lonp1 Brf1 Amd1 Arl2 Usp8 Zbtb35 Tdg Osgep Noazfp Ndufb4 Lipt2 Gpkow
Mrps9 Sec63 Donson Elp4 Pik3ca Ybey Gm5795 Rpl38 Mtf2 Anp32b Esco2 Rybp Nsa2 Fancm Polr2d Tubgcp2 Wtap Smarcb1 Exosc1 Arglu1 Wdr33 Surf6 Mterf3 Ssr2 Pisd
Uqcrc2 Zc3h3 Rpl7 Psmg2 Ppp1cb Spdl1 Cdc27 Sys1 Utp14a Atp5mg Gm5148 Bud13 Uso1 Prim2 Aatf Slc38a4 Pomp Pop7 Wars1 Mcur1 H4c6 Dmac2 Sprtn Elac2 Rpl36
Ybx1 Aurkb Nolc1 H2ac24 9030624G23Rik Ruvbl1 Ogt Copb2 Pex5 Actr5 Zfat Hypk Znhit6 Rps15a Mars1 Rbm17 Dync1h1 Sec14l1 Kcnk5 Med16 Btbd35f1 Lamtor2 Nr5a2 Mrpl51 Dda1
3110009E18Rik Dhx38 Wars2 Pde12 Fech Ankrd17 Vmn2r48 Snw1 Psmc2 Thg1l Coa6 Hmgb1 Polr2g Mcrs1 Rwdd4a Cse1l Nsmce2 Atxn7l3 Atrip Mdh2 Gnl3 Taf6 Sod1 Eapp Cep85
Idi2 Smarca5 Samm50 Ints15 Snrpf Pop1 Potefam3e Utp20 Lsm5 Sp1 Etv6 Virma Chaf1a Rpl35 Tcerg1 H2bc12 Rbpj Drg1 Orc4 Krtap5-20 Brd2 Anapc10 Atxn2l Fdx1 Brms1
Tomm40 Samd1 Nucleolin Rpl26 Mtif3 Naa50 Pced1b Opa3 Rpa2 Nsmce4a H2bc7 Thoc5 Ggps1 Mdc1 H3c6 Gm5797 Myl12b Snapc3 Vmn2r38 H2bc9 Srfbp1 Cad Rpl23a Atp5f1d Cstf2
Xrcc2 Tubb4b Rsl1d1 Uchl5 Psmc3 Nup58 Ncapd2 Btbd35f21 Dynlt1b Tmx2 Ing1 Bud23 Hnrnpa1 Katna1 Rbbp8 Hat1 Camsap3 Gtpbp8 Polb Cdan1 Cenph Fancd2 Heatr1 Tma16 Mllt1
Tsen2 Gm3411 Socs3 Actr8 Cog8 Mcm6 Dpf2 Taf2 Kat7 Mrps10 Cox20 Btbd35f28 Slc39a10 Drap1 Nop53 Trim6 Selenbp2 Nbn Msantd5f5 Trpm7 Rbm18 Zbtb2 Ddx27 Zfp268 Exoc8
Flcn Wdr7 Polr2b Mrpl19 Timcc Ice2 Cdk4 Pcyt1a Sec61b Tmem242 Rbpms2 Slc7a5 Gle1 Mrps7 Hnrnpc Mvd Pnkp Psmd13 Snrpb2 Rad54l Gtf3c5 Mob4 Mtfr1 Ddx1 Defa30
Rps27a Zfp984 Snu13 Mrpl46 Prpf4 Rbmx2 Spata31e3 Tmem69 Selenok Ebna1bp2 Hcfc1 Zfx Vmn1r183 Dnttip1 Otub1 Rpl35a Wdr74 Mbtd1 Txnrd1 Vmn2r42 Rps15 Sbno2 Rad17 Gml Usp5
Pias4 Usp9x Rpl37 Speer1h Phf23 Defa25 Eif3b Ndufb5 Atp6v1c1 Polr1g Ccnk Pole2 Cenpk Adsl Thoc2 Kdg4 Gar1 Blm Cip2a Zfp143 Atp2b1 Gapdh Arhgef7 Zranb2 Rpl41
Rps19 Cdc123 Ipo5 H2ac7 Mrps11 Vma12 Vma21 Cct8 Vkorc1l1 Vma22 Zfp598 Trp53rka Nrip1 Becn1 Nop56 Brca1 C1d Mrps12 Mrpl20 Tsen54 H4c11 Mmadhc Mrpl24 Dicer1 Fancg
Tsen15 Polq Ino80 Scgb2b17 Hsp90ab1 Trmt10c Naa10 Sephs1 Psma4 Rps14 Kin Mcph1 Poldip3 Timm13 Copg1 Chchd1 Psmb2 Psmd7 Vmn2r41 Eprs1 Tfdp1 Zfp36l1 Nip7 Mrps26 Gm6902
Defa27 Tsg101 Armh3 Timm10b Rpia Tomm70a Fntb Fcf1 Gbf1 Ptcd3 Uqcrq Cdc7 Slc12a9 Ncdn Dlc1 Mul1 Sympk Ext2 Gm2026 Cbfa2t2 Terf1 Oip5 Cenpu Ttc4 Speer1m
Pcyt2 Rrp9 Dlgap5 Exosc4 Gemin7 Mrps22 Trappc11 Gm3558 Polr1a Alkbh1 Rmp24 Cept1 Kdm1a Vps51 Wdr59 H2ac13 Prorp Prkrip1 Slc3a2 Skic8 Polr2k Cmtr2 Cfap97d2 Orc2 Nup153
Mrps23 Med28 Pigt Eif4a3 Nop10 Ezh2 Cdca2 Wrap53 Ap1m1 Rars1 Rer1 Zmat5 Ints7 Fancb Cactin H4c12 Sgo1 Vmp1 Bard1 Defa36 Pigs Smad2 Fastkd3 Serpinb6a Aqr
Mup18 Smc1a Med17 Gins3 Orc1 Osbp H3c1 Cbx3 Sec61g Cdc20 Rpl18a Anapc4 Dele1 Ppil1 Zfp534 Mrpl45 Naa25 Tango6 Txndc17 Tpr Exo1 Iqgap1 Srp54b Taf7 Puf60
Sf3a1 Trim33 Cyc1 Rpl17 Usp30 Htatsf1 Micos13 Mcm5 Gm20809 Tcstv2c Rbm39 Degs1 Wdr83 Rps28 L3mbtl3 Alg14 Ubl5 Gtf3a Dnm2 Srsf10 Rrp1 Jtb Lemd2 Gpbp1 Hells
Zkscan17 Washc1 Babam1 Pi4ka Naa40 Cap1 Kansl2 Ska3 Ccnh Trir Mrpl47 Xrcc4 Mycn Pyurf Npepps Mrpl30 Npm1 Spag5 Ddx24 Rmi2 Sec24c Vmn2r49 Wdr62 Nelfe Ctu2
Mrps24 Zscan4c Resf1 Dad1 Gpr107 Rpl3 Pfdn1 Mcm3ap Zfp931 Rpl31 Eif3g Uspl1 Msl1 Zfp710 Nopchap1 Pfdn2 Ccl27al Chordc1 Atp6v1f Dctn3 Hspa8 Tnpo1 Zwilch Pold3 Rab10
Mad2l1 Slc2a1 Katnb1 Vps52 H3c11 Ssr1 Nsun2 Msh6 Dcps Slirp Pcm1 Dusp12 Extl3 Mpv17l2 Rbm8a Cdk2 E2f6 Rpap3 Gm5622 Zfp997 Rnasek Cstf3 Tsr2 Zmat2 Zfp706
Gemin8 Slu7 Mad1l1 Eif4e Zwint Exoc5 Gm4567 Timm8a1 H2bc14 Ramac Ak2 Nipbl Espl1 Gm20815 Tor1aip2 Brat1 Mtrf1l Gcn1 Xrcc5 Ptpn11 Mrpl23 Btbd35f13 Rpl4 Nxf1 Or2y11
Prc1 Pde6g Srp54a Zbtb17 Trnt1 Sp2 Ndufb11 Fastkd5 Carnmt1 Eef1e1 Usp1 Rps23 Cops8 Rcl1 Psmd12 Zfp407 Fus Septin7 H2ac18 Etfdh Fsaf1 Ddost Pip4p1 Potefam3a Vmn2r62
Cwc25 Ccdc174 Rps27rt Rps20 Tbcb Scnm1 Ppp1r12a Mtbp Ubald2 Supt4a Txlna Sf3b2 Dld Trip13 Tars2 Prkdc Cpap Abcf1 Bcl2l1 Alyreffm7 Ccl27a Vmn1r143 Dmac1 Nup155 Gm20747
Gtf2h4 Gigyf2 Sh3bp5l Akt2 Hadha Zfp207 Wdr48 Cep43 Nus1 Zc3h8 Snrpb S100pbp Tubgcp3 Ehmt2 Vmn2r32 Commd5 Eed Mapkap1 Rps29 Gm10662 Cinp Nfya Oxa1l Lpcat3 Sf3b1
Psma7 Mogs Slc16a1 Vmn2r30 Top3a Vmn2r46 Cenpc1 Dctn4 H4c4 Zcrb1 Cdh11 Hgs Dis3l Safb Firrm Cirsr Snd1 Dctn1 Ess2 Cul2 Taf6l H2ac6 Ric1 Rnmt Nop2
Polr2f Vmn1r200 Rrp15 Spg21 Smpd1 Speer4a2 Mims1 Cep192 Nomo1 Tmem201 Ccnf H2ac20 Top1 Cog5 Pex13 Rabgef1 Naa38 Nol7 Ing3 Oma1 Dynlt1a Mau2 Rps7 Serf2 Amotl2
Bloc1s4 Mrps18c Zc3h13 Prdm15 Noa1 Lifr Krtap5-4 Syvn1 Mrgprd Zfp423 Sbno1 Mzf1 Nampt H3c2 Prss33 Morc3 Tti2 Mdm2 Setd1a Usb1 Ska1 Dnaja1 Pinx1 Lyar Cwc15
Id1 Ptdss1 Coa4 Ip6k1 Gspt1 Med8 Tbck Pfdn4 Rmp64 Taf1b Cyfip1 Dyrk1a Prpf4b Mrpl50 Pabir1 Spin1 Yars2 Nek2 Phf8 Mrpl42 Chd4 Bysl Zfp42 Gemin2 Dazl
Ptma Mphosph10 Gins1 Mrps35 Fbxl4 Lyrm2 Rbfox2 Ewsr1 Vmn2r31 Tcea1 Hexim1 Nfyc Rpl9 Adrm1 Smg7 Cars1 Mad2l1bp U2surp Gphr Sgo2a Arf6 Rpa3 Arpc3 Vps41 Kti12
Miga2 Idi1 H2ac12 Tm9sf2 Cdc45 Fbl Carm1 Tbl1x Tmem186 Apex2 Itgb1 H2bc13 Rbbp5 Klf2 Ino80b Cab39 Gm5458 Rexo1 Cdh1 Edrf1 Caml Dynll1 Timm22 Cd209g Hbs1l
Cep350 Srsf2 Wdr46 Mcm10 Ppp1r12c Gm10220 Hrob Ddx52 Gadd45gip1 Zfp954 Paxip1 Sart3 Rpl23 Pdcd7 Gm14632 Wbp11 Tsc1 Lyrm4 Sars1 Trmt6 Nsun5 Chmp1a Get4 Hyls1 Utp6
Rnaseh1 Rev3l Snip1 Wdr24 Ndufb2 Khsrp Ccne1 Tmem208 Rbm33 Prkcd Kat14 Ndc80 Vapa Ccdc110 Smg5 Cenpx Ndufb3 Nvl Zfp638 Cox14 Dnajc13 Cic Ash2l Ubl5b Prmt7
Mrps17 Rpn1 Tprkb Dhx16 Pex2 Ap2m1 Elavl1 Wbp4 Polr3d Naf1 Ranbp3 Iws1 Vmn1r2 Ctc1 Pex1 Zfr Actr6 Asns Szrd1 Ubap1 Ncapd3 Med25 Mapk1 Xpo4 Vps54
Mzt1 Mterf4 Gtf2h5 Tbl1xr1 Ik Sdhd Rabif Rad51b Ngly1 Matr3 Polr2e Zscan4f Hes1 Lin52 Pds5a Utp25 Rrn3 Cnot2 Eloc Med31 Ttc27 Kif4 Tomm20 Gpatch1 Pex7
Lsm3 Alg8 Foxk2 Slc9a5 Utp11 Ppm1g Larp4 Btbd35f16 Cks2 Dazap1 Eif3m Gm17019 H2bc27 Haus2 Bdp1 Nup62 Cox11 Parl Mrpl40 Ppp1r10 Mtres1 Brix1 Hyou1 Cnot1 Dph1
Bcor Gcsh Otud4 Alg12 Arpp19 Dpy30 Tfam Dolpp1 Msantd5f10 Ccl27b Selenbp1 Pa2g4 Dnajc24 Rbm15 Vac14 Gtf2f2 Otulin Gm13288 H2bc11 Brip1 Nsd2 Rac1 Hspa5 Papss1 Fnbp4
Pdss2 Atad2 Atp6v1d Nup37 Vmn2r37 Trim61 Usp39 H3c3 Cfap221 Vmn2r40 Xrcc1 Mtrr Atp13a1 Farsb Qrich1 Senp2 Ubr5 Trim24 Ap3b1 Lims1 Agk Cchcr1 Zc3h4 Pms2 Mrpl1
Wdr20 Trmt9b Ctbp2 Sumo1 Sf3b6 Mycbp Ubc Cdca5 Ice1 Hccs Nup133 4933402J07Rik Mrpl35 Pqbp1 Nploc4 Morc2a Pik3r4 Slf2 Ube2v1 Nudcd2 Msh2 Ttk Plpbp Rbm19 Mbip
Rfc1 Alg5 Atp5mk H3c15 Znhit3 Zfp992 Ppp1r11 Arhgef1 Anln Clcn6 Ccdc12 Kpna1 Psmb5 Cenpp Lsm4 Rtf2 Alg6 Eif4enif1 Foxd3 Pex6 Taf11 Lats1 Uba6 Cdca8 Brca2
Chmp7 Actg1 Rpl27 Fam32a 4931414P19Rik Vmn1r48 Sdhc Krtap20-2 Thrap3 Speer4d Gmnn Gm10413 Arid2 Dcaf15 Ube2t Mrpl13 Etfa Rps3a1 Cebpz Lce3c Pgm3 Heatr5b Polr1f Haus8 Pno1
Mideas Ubox5 Rps23rg1 Cdyl2 Tsc22d2 Palb2 B4galt1 Wdr25 H2ac15 Zswim7 Dcp2 Ubr4 Ing5 Stx4a Isy1 Tubd1 Cops9 Gm9758 Slc39a7 Rad21 Yy1 Tbl3 Eif5a Slc9a1 Cirbp
Khdrbs1 Sptan1 4921524J17Rik Lsm14a Ppp1cc Rad54l2 Ube3a Wee1 Scgb1b7 Cox7c Btbd35f14 Srpra Krt39 Mapk1ip1l Cpox Actr10 Rab1a Zswim3 Yrdc Mup6 Ppp4r1 Supt6 Adnp2 Atf7ip Vmn2r35
Ccnl1 Mmp15 Rab35 Mcmbp Xlr4a Tsen34 Tmed2 Atrx Ccnt2 Tsr1 Tgs1 Vmn1r176 Ttc33 Atp5f1e H2ax Atp6ap1 Adat2 Ccnl2 Ing4 Caprin1 Ifnz H2aj Lrrc36 Purg B3gat3
Stag2 Nwd1 Pex11g Ube2i Alg3 Vmn1r148 Cenpe Mcm8 Prdx6 Ipo11 Dgcr8 Tbc1d13 Ppp1r7 Hikeshi Fkbp1a Stk35 Tube1 Majin Ipo9 Srpk1 Sod2 Med29 Rbfa Slc25a32 Uqcc3
Nat9 Gm13275 Rpl15 Alg9 Siva1 Krtap5-2 Cope Eif3j1 Zfp830 Anapc13 Upf2 Actr1a Mtor Ddx6 Xlr4b Mup8 Dnajb6 Terf2 Ncaph Actr1b Haus1 Ftl1 Gpatch4 Pou2f1 Usp22
Dnlz Usp17lc Polr1h Fbxo5 Or14j7 Gm3415 B3galt6 Kif22 Rnps1 Vmn1r3 Cbx2 Ppp1ca Mrps14 Nrde2 Ascc1 Cdk11b Yeats2 Cenatac Slc22a28 Fbxw11 Rmdn3 Med27 Mettl15 Ajuba Uvrag
Krtap10-20 Tmem165 Zscan4b Spin2j Casp8ap2 Tada3 Serp1 Tubgcp6 Mcm3 Xab2 Pcf11 Dbpht2 Glo1 Gon4l Adhfe1 Frrs1l Slc2a3 Tmx3 Klf4 Sgpl1 Or4k37 Fiz1 Parg Trp53rkb Paip1
Syncrip Ssrp1 Rpf1 Atp4b Zfp777 BC107364 Rttn Adcy7 Sap25 Gm14496 Ier2 Etnk1 Lama1 Smg9 Gosr1 Atad1 Ccl19 Alkbh5 Cdc50a Mthfd1 Rere Ehmt1 Cstf1 BC061237 Rpl22l1
Nop9 Mmachc Sel1l Suz12 Rab9 Mup16 Syt5 Nfyb Ascc2 F8a Ddx31 Mif Taf1d Vmn1r79 Spry4 Snrnp27 Srbd1 Ubp1 BC005624 Ppwd1 Gm20852 4930567H17Rik Nmnat1 Rab8a Med11
Pcgf6 B4galt7 Xpo5 Cln8 Spopfm2 Taf5l Cox19 Rab12 Rpl34 Gm3488 Ccnd3 Leng1 Ptpn2 A130010J15Rik Srrt Cyp4f16 Nob1 Cmtm2b Kmt2d Coro1c Atp6v1h Fto Akirin2 Cntrob Mapk14
Arhgap19 Cwf19l2 Cul1 Polr1e Dynlt2a1 Kif15 Tbx3 Lce1c Ccng1 Rpain Bloc1s2 Ppil3 Icmt Scaf4 Gm21943 Troap Phf6 Rala Fancc Vmn1r238 Seh1l Serbp1 Pafah1b1 Clasp2 Rhox3f
Cdc42 Prpf31 Nudt5 Stx5a Kpna6 Ctps1 Hmg20a Topors Jmjd1c Aym1 Supt3 Rbm48 Xrn1 Efr3a Lypd11 Commd4 Poc1a N4bp1 Cmc2 Apc Bltp2 Gpatch8 Chd1 Xlr5b Rdh1
Herpud1 H4c3 Adnp Mepce Slbp Clip3 Hapstr1 Bltp3a Ccdc90b Cox16 Las1l Rnaset2a Prdx1 Btbd9 Zbtb3 Naa30 Bri3 Msantd5f7 Vmn1r114 Gli2 Med15 Ccdc59 Or9a7 Gins4 Washc4
Zmiz1 Cep152 Ankmy2 Ints1 Armc5 Skic3 Mrm2 Nsd1 Itln1 Sytl3 Speer4c1 Helq Srsf6 Snx13 Rnf168 Mrpl32 Hira Pes1 Aamp Ube2s Tacc3 Secisbp2 Psors1c2 Gm13276 Tmem38a
Zfp654 Ddx17 Arid1a Hadhb Pggt1b Slc35b2 Zfp280d Ccnb1 Mrpl34 Tasp1 Pramel60 Spin2d Pex16 Nkap Ciart Ppig Krtap6-1 Pak2 Gm14305 Stil Echs1 Kdm5c Snapin Ost4 Abcd4
Slxl1 Tada2a Get3 Mrpl22 Lgals12 Npc1 Mki67 Zc3h15 Mzt2 H4c14 Pcbp2 Pcnp Osgin1 Eri1 Smad7 Vmn1r126 Htatip2 Otud6b Mtmr9 Arhgef18 Ltv1 Anapc5 Sec22b Gm3604 Pola1
Oxnad1 Chchd3 Kctd13 Gm14393 Slc25a5 Fbxo3 Zbtb43 Mettl3 Vmn1r149 Crkl Krtap9-20 Rdm1 Cisd1 Gm4836 Zfp384 Ngrn Slc25a36 Gm10147 Rbm12 Cenps Isg20l2 P3h3 5031410I06Rik Coil Dock1
Eeig1 Yme1l1 Sgf29 Derl1 Eif1ad19 Zyg11a Krtap6-6 Klhdc10 Cep57 Cdc25a Mup9 Nadk Tcf19 Kif14 Vmn1r37 Unc45a Rps6kb1 Slc25a46 Cyp11b1 Defa26 Gng5 Gm20816 Pet100 Polr3e Slx9
Cnn3 Ctnna1 Ndc1 Cenpt Eif2s2 Krtap4-9 Vmn1r258 Rbm10 Dnajc17 Zzz3 Pgls Cog3 Hmgcr Pknox1 Defa35 Cited2 Senp1 Gml2 Dnajc9 Exoc2 Myl12a Taco1 Snrnp48 Ndufc2 Cbl
Nae1 Rwdd1 Or2y6 Frg1 Zfp518b Galnt6 Sycp1 Cacul1 Ddx39a Arl1 Gm20831 Alpi Lce1g Nup54 Vps45 Fbxw7 Cenpq Ccnt1 Slx4 Zmym4 Rps19bp1 Acd Pnn Or11g26 Srsf11
Ccdc22 Gnl1 Ear2 Bet1 4930503E14Rik Pcnt Bola3 Xrn2 Semp2l2a Vmn1r129 Trappc3 Mff Nup98 Pdcd5 Oser1 Prmt3 Cdc26 Atmin Cox4i1 Atad5 Psmd11 Chchd2 Ing2 Med19 Krtap10-22
Ctnnbl1 Azin1 Bnip1 Vmn1r257 Emc2 Aagab Defa21 Defa37 Bex4 Fam193b Vmn2r115 Taf3 Defa40 Msantd5f8 Vmn1r246 Or52r1c Serpina1d Chst7 Alyreffm9 Vmn1r255 Pkd1l3 Pdgfrl Rnf7 Crygf Maf1
H2-T3 Chad E030030I06Rik Ift27 Tmprss11a H1f3 AI987944 Gm13043 Pmp22 N4bp2l2 2610524H06Rik Ywhaz Or7g28 Acvrl1 Susd3 Asap2 Mfap4 Or7e174 Ywhaq Zfp933 Fam20b Fsbp Vmn2r54 Arl6ip4 Serpina1a
Lce1f H2-DMb2 Ube2f Ninj2 H2al1j Scgb2b19 Gnpnat1 Hesx1 Vmn1r123 Grap2 Pramel31 Lats2 Ccm2 Trem2 Asb4 Ahdc1 Aadacl4 Or2ab1 Tceal5 Cstdc4 Hdac7 Foxn1 Ugt1a7c Braf Raver2
Usp33 Nmrk2 Prr23a2 Pstpip2 Slco4c1 Pidd1 Nmb Pcdhgb4 Klrb1c Ylpm1 Ccng2 Taar5 H2al1m Cd55 Cel Cldn2 Or4c125 Arhgef16 Slc8b1 Prps2 Or52ab2 Crtap Krtap4-25 Ccl26 Vwce
Clec10a Arl9 Mboat2 Or10ak8 Mdga2 Tnmd Apbb1 Sall3 Acss1 Klra6 Rdh14 Ang4 Herc6 Akap17b Or11h23 Or51b6b Vmn2r104 Ccdc172 Tmem218 Spag11b Arrdc4 Naip5 Krtap4-16 Myocd Pramel24
Kcnip4 Tpo Or4k41 Lypla2 Tm6sf1 Fam174a Eln Smpx Ifna7 Myh10 Pou4f2 Ptger3 Hdgf St6galnac1 Nr1h4 Ccl6 C1qtnf5 Calml3 Pcmt1 Fgf15 Zfp454 Dlx1 Sgce Etv5 Or10x1
Nlrp9c Fignl2 Otud7a H2ap Il9r Lce1e Tmem100 Tbx15 Ccn2 Galnt12 Cyp2b10 Cyp2c68 Vmn2r108 Sytl2 Tm4sf1 Tas2r131 Pcdh18 Ly75 S100a14 Obox1 Cst7 Clcn7 Rdh11 Vsig8 Pja1
Spata31f1b Spata31d1b Or2t45 Cd244a Gnai3 Lrba Dop1b Plscr4 Hoxd8 Togaram2 Nectin3 Abca16 Ctnnd2 Epg5 Sstr1 Six6 1700037C18Rik Rab40c Nfe2l3 Csn1s1 Nono Pcdhb1 Ctsm Cfi Abhd12b
Cdk10 Dalrd3 Potefam1 Tmem79 Galnt17 Syt10 Zfp39 Kctd8 Ssxb15 Calhm5 Duoxa2 Pde9a Or9e1 Ass1 C1s2 Asic4 Diaph2 Gm14744 Fetub Btla Vmn2r13 Aoc3 Pus10 Ube2e3 Slc6a17
H2-T5 Slc27a3 Nap1l3 Slc5a3 Timm17b Pde4d Prss23 Cytl1 Gsdme Slc19a1 Sema6b Lrguk Tmem89 Cdc14b Ythdc2 Atp1b1 St3gal5 Barhl2 Prelid2 Gcc1 Pdxp Me1 Foxd1 Hsd17b7 Serpina3n
Txk Fggy Adcy2 Ndst4 Foxh1 Gramd1b Mex3a Rhoq Hs6st2 Nr4a1 Cpa3 Hoxd11 1700016H13Rik Chmp2b Plcxd1 Smarcd1 Spopl Hprt1 Ublcp1 Or9m1b Fam236f Crp Ogfod2 Cbr4 Kif1b
Arhgap1 Lcn12 Chrna2 Slco1b2 Itprid2 Ddah1 Sycp2 Gm6760 Sytl4 Itpripl2 Frs3 Serpinb9b Pcdh8 Ackr3 Trpc7 Ski Nat8f6 Ifit1bl1 Ier5 Ifitm5 Syt16 Or4a71 Ccr8 Tspyl4 Fam114a1
Irf1 BC028528 Ccdc126 Mrgprx2 Pnoc Hgh1 Apcdd1 Meox1 F2rl2 Mthfd1l Rhob Pfkfb2 Zfp174 Scx Dguok Pcyt1b Slc60a2-ps2 Zfand3 Ackr2 Ptx4 A630095N17Rik Fthl17f Art3 Slc25a2 Esp3
Psg26 Rassf7 Trim34b Fmo9 Lpin2 1700012B07Rik Zc3h12a Gimap7 Bmx Ndst2 Zfp616 Cd48 H2al2a Rpusd2 Ugt2b37 Fbxl20 Apol11b Chkb Usp9y Gpc1 Havcr1 Ube2dnl1 Oas1a Agtr2 Setd1b
Phldb1 Gpx2 Col6a5 Or8g17 Ifitm6 Vmn1r199 Gnat3 Dnpep Spen Zfp57 Or51i1 Zfp414 2310009B15Rik Ccdc160 Ghdc Cyp26c1 Cfap95 Ywhae Myl6 Hcar1 Grp Cxcr4 Adam2 Gpx1 Or9g3
Bok Slamf6 Twf1 Or4c11c Top6bl Or10j5 Praf2 B4gat1 Slc9b1 Msi2 Or8k3b Krtap4-22 Alx1 Spta1 Scn8a Mier3 Sgk2 Lypd6b Vmn2r16 Cimap1c Clic6 Rfxap Sntb1 Tgtp2 Chrnb2
Fbxo11 Vmn2r103 Ctsq Gramd2b Mxd3 Rhot1 Wdr45b Gpr15 Rfpl4b Fzd5 Xkr6 Arhgap25 Asf1a Myo5b Or6c3 Fthl17a Bpifb4 Fcrlb Foxd4 Rxra Ppp1r3f Cst6 Sox8 Stk38 Acp3
Moxd1 Hps3 Krt42 Fgl2 Chchd10 Ttc9 Hba-a2 Cited1 Eif1ax Dcx Rassf9 Brpf3 Draxin Uck2 Il31ra Btnl2 Patl2 Vmn1r71 Ttc9b Kif26a Adrb1 Tbc1d14 Bmyc Rtl8c Ube2u
Or2d2b Atp2b3 Slfn14 Sgtb Or4f61 Megf10 Fktn Arhgap15 Lrch1 Prl7a2 Or2ak7 Magea10 Atp8b1 Pcdhb5 Kcnh2 Cdc25b Pon2 Or8d2b Gucy2g Foxd2 Rps6ka3 Trub1 Gpr143 Slc5a2 Tpm3
Lvrn 4930563M21Rik Aff2 C8a Ulk1 Arhgap22 Avpr2 Plpp1 Rxylt1 Kcnc4 Dab2 Oxct2a Bdnf Fabp7 Sp5 Tmsb15b1 Fam131a Zfp182 Zfp606 Enpep Myoz2 Klf12 Or1j19 Tchp Zfy2
Hecw2 Medag Pcdhgb5 Hlf Limch1 Tmprss3 Kmt5c Slc67a2 Slc38a5 Tmem106a Brinp2 1700020L24Rik Btrc Odf2 Pigf Foxr2 Arhgap6 Dll4 Map6 Ezhip Sesn2 Efna5 Arhgef9 Nkx2-1 Prdm6
Trmt2b Ppp3r2 Tspyl5 Prxl2b Rnf186 Nkapl Ifit3 Pak4 Vmn1r137 Rhox6 Mafb Kctd14 Clec2h Zfp592 Fbxo38 Cnnm1 Ephb1 Gpr157 Ap5s1 Sh3glb1 Gm5108 Zfp292 Jpt1 Ulbp1 Tnfsf12
Csnk1e Heatr5a Ifit3b Tmbim4 Ifi44 Phf11d Hus1b Mmp16 Gpr17 Tbc1d8b Coro2a Avpr1a Nalf2 Slc6a1 Depp1 Nhsl2 Gng7 Upp1 Bicral Nlrp1b Septin10 Prep Ubtfl1 Zfp92 Slc9a7
Col5a2 Cd200r2 Sulf1 Ccdc116 Tex47 Zfp68 Ubn1 Hmx3 Spty2d1 Foxj1 Erp29 Zfp128 Atg16l1 Ccl2 Pbsn Gpr20 Dach2 Sox4 1700003E16Rik Skor2 Slc9a6 Syt13 Zfp639 Kera Vmn1r157
Kcne5 Pyroxd2 Or5ae1 Aip Gm773 Nkx2-9 Akr1c18 Nhlrc3 Pde6d Pemt Rsph1 Bpifb9a Hdx Emp2 Urah Fam53c Pate6 Pik3r6 Pln Gulo Klrg2 Maea Zfp445 Cnot6l Acot7
Fgfbp3 Hand1 Pard6g Dmc1 Abhd5 Ccdc120 Tfeb Sppl2b Card14 Insyn1 Atoh7 Slc5a8 Atg16l2 Hps1 Gabra5 Actrt1 Or5m11 Zfp747l1 Bclaf3 Stac2 Sack1h Ina Or6n2 Cachd1 Fam50b
Prmt6 Tmod3 Adamts14 Magohb Plch1 Slfn4 Otx1 Narf Cyp3a25 Klf16 Gopc Vmn2r95 Sox3 Or5p56 Tor1b Lpcat1 Msmb Trim69 Cdk16 Gpr146 Cxcl12 Slitrk4 Pld1 Ube2ql1 Myo7a
Or52e7 Chst8 Rnase13 Prl8a8 Krt35 Serpina3c Afdn Tnr Htr2c Or5p78 Tjp2 Atox1 Rprml Gm128 Slc22a14 Drc7 Cdc20b Or6c88 Gpr84 Asxl2 Dcaf17 Dhh Vmn1r56 Cdx1 Wfdc12
Tmem119 Foxl2 Clec12a Vmn1r80 Nr1d2 Ankrd13b Fut2b Gata3 Lonrf3 Nap1l5 Chp2 Fxyd3 Zfp282 Lnpk Prr5 Pcdhga9 Parm1 Smok2b Sry Slc48a1 Pml Dgke Chic1 Fmo6 Fam117b
Myh6 Notch1 Ptgs2 Mospd2 Sqstm1 Inafm1 Or5a1 Hoxb3 Sult4a1 Sirpd Phc3 Txnip Krt4 Shisa2 Plagl1 Egfem1 Ribc2 Cd3e Gm12253 Plxnc1 Klf13 Aldh3a2 Sema5a Lyz1 9930111J21Rik1
Dnajc1 Efna4 Igf2bp1 Wwp1 Il3 Sdk2 Kif9 Gpr35 Marchf8 Clhc1 Trmt44 Fgf4 Mcc Setbp1 Marcks Aadac Gata6 Or10a4 Krit1 Esx1 Vangl1 Mettl8 Brd9 Fbn2 Pomgnt2
Foxo4 Arhgef15 Glyatl3 Itpkb Cldn23 Tex38 Neurod6 Hey1 Slc4a10 Kdm5d Cysltr1 Ankrd50 Vsx1 Abr Mkln1 Rp9 Tff1 Ccdc183 Serpinf1 Gng10 Ostm1 Cnnm3 Lipn Rdh13 Cplx4
Cyrib Tmem45a2 Nkx3-2 Sntb2 St3gal4 Sytl5 Anp32a Nuak1 Eddm3b Hsd3b5 Zfyve28 Zkscan5 Ahcyl1 Kif13a Pgr Myrfl Prr14 Pabpc5 Dynlt5 Cth Skint6 Rtl8a Tmem243 Fam199x Elf5
Or10j3 Myl10 Insig1 Nrn1 Gnal Or5h19 Mcf2 Lhx9 Dact3 Asap1 Moxd2 Zfp385c Minar1 Fam43b Pnrc1 Morn1 Bex3 Actn2 Stk17b Ttc28 Lipf Snx3 Cyp2e1 Zfp114 Ch25h
Igfbp7 Cab39l Adh4 Cabp5 Ppp1r3e Trpc5 Ica1 Myod1 Tnfrsf25 Cldn10 Apol8 Pcgf3 Tmem270 Spart Flvcr2 Vgll1 Smyd5 Cyp2j9 Phactr1 Arhgap12 Mrgpra2a Rprm Dpys Zc2hc1b C1ql3
Enthd1 Insig2 Myo1g Ppp1r14a Lmbr1 Or52h9 Ndn Pcdh7 Gpr158 Pkn2 Dcxr Dmrta2 Mapk4 Sobp Ppp5c Ferd3l Slc12a1 Capn11 Pink1 Large2 Tprn Zfyve27 Pramel1 Svs5 Nxf3
Cyp4f39 Nr4a3 Apln Cnksr2 Prkca Fam131b Pnpla3 Pudp Or9r3 Nhlh1 Tgm5 Pan2 Mpst Mageb4 Tgfbr3 Lrrc71 Nxpe2 Cyria Cstdc1 Naa60 Wnt11 Sh3rf3 Ugt1a6a Tom1l2 Necab3
Peg10 Syp Or4p23 Plpp6 Treml4 Phtf1 Klhl20 Htr1d Tex11 Tbx4 Amer2 Krt71 Inpp5b Bmal1 Mtcl3 Dock7 Stab2 Cxcl1 Sirt1 Spdef Ybx2 Dzip3 Septin2 Ggt6 Plscr3
Tc2n Esp8 3830403N18Rik Spp1 Slc12a8 D6Ertd527e Tas2r136 Bmp6 Or8g22 Rnf128 Cd300ld3 Bmp8a 2510002D24Rik Pla2g4f Defa22 Sohlh2 Ap5m1 Gp1bb Prl2a1 Pkia Pcbp4 Itpkc Gstm5 Fkbp3 Mllt10
Slc26a4 Sp9 Shroom4 Drp2 Bgn Fam120c Wnt4 Kcnq4 Atg9b Mmd2 Cul5 Ttpal Pla2g6 Kbtbd7 Mettl24 Hs6st1 Tmem47 Hoxb6 Pramel13 Zgpat Tubg2 Dstyk Zcchc24 Ptchd1 Pdlim1
Asap3 Slc11a1 Lelp1 Xk Synj2 Gtpbp10 Pcnx3 Apon Dmrt1 Bend4 Eif5a2 Acat2 Myo1a Ppp1r14c Vip Arhgef5 Lamc1 Tm7sf3 Cfap52 Spem1 Inpp5k Ago2 Kcnt1 Or5t16 Itgb5
Zrsr2 Top3b Cdkn2a Cort Ltbp4 Epas1 Trdn Ugt8a Pafah2 Kir3dl2 Ceacam11 Dok6 Lrp11 Or9m2 Bahd1 Plagl2 Nkx2-4 Lrrc10b Raf1 Tgfbi Samhd1 Tmem125 Armc8 Slc1a4 Zdbf2
Clec4f Ivl Kncn Tcf23 Grem1 Abi3 Gsap Mlxip Jagn1 Panx1 Pglyrp2 Fibcd1 Il18 Chpf2 Zng1 Qki Prrg1 Apbb1ip Chst14 Mnx1 Fgf3 Elf4 Bdh2 Stmn4 Nuak2
Capn6 Slc67a1 Smim10l1 Pomt2 Wfdc6b Lpar4 Hhex Enpp3 Angptl3 Gpr135 Reps2 Rbpjl Trak1 Kics2 Or11n2 Dlx3 Efemp1 Rnf138rt1 Pou4f3 Tmem51 Sh2d1a Zfyve26 Sox10 Prr18 Rhox9
Jade3 Pomgnt1 Cyth4 Rab33a Rtl3 Cnot6 Gulp1 Fsip2l Acvr1c Runx2 Pias1 Magt1 Otud6a Tbxa2r Cubn Cfap300 Adam21 Cnnm2 Neurog2 Ggct Ptprz1 Chek2 Zc3h12b Bmp7 Fndc11
Psd4 St8sia2 Csta2 Ren1 Cd151 Or10g6 Lpin1 Slc6a5 Foxg1 Nlrx1 Camk4 Cyp2j11 Smdt1 Cdc42ep1 Cdkl4 Bdkrb1 Cul4a Pappa2 Slc2a4 Fbxo33 1700024G13Rik Ccdc82 Ugt2a2 Rock1 Ltc4s
Rhox13 Mtm1 Pax9 Dusp2 Fam110c Cox7b2 Or13a1 Cibar1 Tenm1 Cerk Slurp2 Tcf15 Skil Rpgr Engase Alad Pcdh19 Gal3st3 Tlr13 Insm1 Nox3 Cnep1r1 Msc Snx10 Kcnh8
Mov10l1 Cypt14-ps Bsph2 Iqce Tst Frmpd4 Trp53bp1 Gns Slc25a25 Ociad1 Dcaf12l2 Or6y1 Or52a5 Rspo1 Bhlhe22 Klra10 Skint8 Tcf7l1 Gem Ugcg Txndc5 Speer3 Gpr82 Armcx4 Cd47
Kirrel3 Angel1 Chrdl1 Spata18 Dag1 Mblac1 Satl1 Ankrd63 Pramel52-ps Slc49a4 Zfp449 Vim Ttpa Kcns1 Prdm2 Bpifb9b Pi4k2a Prelp Epc1 Ythdf1 P2ry10 Foxo3 Nkrf Cdk5r1 Nphp4
Por Myh1 Pla2g4d Cdx4 Cnot4 Ogn Gm3696 Cdon Or8j3 Selenof Mlana Neurod1 Nags Tceal8 Ubac1 C7 Cxcl14 Krt14 Sfxn2 Fjx1 Sox18 Fam178b Antxr2 Skint3 Or14a260
Etv4 Farp1 Tjp1 Ptpn12 Gprasp3 Myo1h Iqch Scgb2b15 Cyp1b1 Pitpnc1 Arl15 Ripor3 Tspyl3 Tafazzin Slamf8 Phyhipl Tusc1 Nedd4l En2 Pitpnm2 Stra8 Nprl2 Aplnr 8030423J24Rik Tex16
Scaf11 Pnp2 Lrrc4 Osmr Btg1 Slc6a15 Gja6 Uty Ap5b1 Ggnbp2 Zmat3 Epcip Nat8l Proser2 Vmn1r64 Smim5 Chd2 Il13ra2 Ubl4a Guca2b Ssxb14 Arhgap36 Cldn5 Nprl3 Ralgapb
Ophn1 Tmem64 Arrdc3 Epc2 Slc2a12 Limk2 Tada2b 4930513O06Rik Magix Cimip4 Stbd1 Tmsb15a Fhod1 Nsdhl Mgl2 Pou3f4 Pou5f2 Krtap17-1 Scrib Piga Ptdss2 Fbxo21 Zic2 Glra2 S1pr2
Bmp15 Atp11c Msn Zfp472 Shroom3 Xirp2 Vmn1r14 Or4c103 Atg12 Ythdf3 Cramp1 Efnb1 Fkrp Casq2 Dnajb12 Myo18b Samt4 H1f2 Tmem154 Rnf115 Slc17a9 Slc15a4 Zbtb10 Mrgbp Vmn2r121
Zfp36l3 B3galnt2 Tfap2c Mmp13 Atxn3 Csf1 Tmsb15b2 Cyp2b13 Ncoa5 Sim1 Mrgprb2 Xpo7 Slc30a1 Med13l Agbl4 Rab3gap2 Skint4 Irs1 Pcsk1n Ddit4 Tex14 Ppm1b Rhbdl3 Kcnj12 Cited4
Slc66a2 Wdtc1 Fam193a Socs1 Zfp516 Zfp697 Gng12 Depdc5 Serpina1b Abhd17c Med13 Rap1gds1 Rock2 Myh9 Grin2a Inppl1 Pomt1 Lpar2 Slc28a2 Kdm5b Morf4l1 Rprd2 Cradd Gna12 Gpr165
Csde1 Slc20a2 Shroom2 Luzp1 Slc45a4 Dapk3 Ywhag Ric8a Gna13 Trp53 Pawr Usp28 Zbtb14 Pdcl Lmbr1l Eloa Gata1

Screen: Regulation of embryonic stem cell renewal in R1, Leukaemia inhibitory factors (LIF)/serum condition (L/S)
Genes whose sgRNAs are significantly depleted (negative MAGeCK score) are required for mESC fitness|Genes whose sgRNAs were enriched (positive MAGeCK score) inhibit the self-renewal of mESCs
Cells: R1 (Embryonic Stem Cell Line)
Setup: Other, 14 Days, Leukaemia inhibitory factors (LIF)/serum condition (L/S)
Phenotype: cell proliferation
